Gene set: EXOG
Species: Homo sapiens
Database: Harmonizome dataset CM4AI KOLF21J CRISPRi Gene Perturbation Atlas
Description: endo/exonuclease (5'-3'), endonuclease G-like. This gene encodes an endo/exonuclease with 5'-3' exonuclease activity. The encoded enzyme catalyzes the hydrolysis of ester linkages at the 5' end of a nucleic acid chain. This enzyme is localized to the mitochondria and may play a role in programmed cell death. Alternatively spliced transcript variants have been described. A pseudogene exists on chromosome 18. [provided by RefSeq, Feb 2009] (NCBI Entrez Gene Database, 9941)
Set type: gene perturbation
Association: gene-gene perturbation associations by differential expression of gene A following perturbation of gene B
Measurement: gene expression by RNA-seq

Increased expression (225):
HNF4A, ZNF208, FAM24B, RAI2, PRICKLE4, CX3CL1, NXPH4, CD163, OR2B6, CASP4, NPPB, SIGLECL1, PLVAP, SRL, FAM90A26, EGFLAM, NYAP2, HTR6, NR1H4, SLC6A1, ZSCAN5B, AZGP1, SIRPB1, HBA1, NAA11,
DIO3, TAS2R19, LGALS9, CLEC14A, ASGR2, ETV2, ACY3, TPPP, ADAT3, ZNF343, XCL2, SSTR5, GIMAP4, ADAMTSL5, C1orf146, OR2AJ1, SLC28A3, GAGE12H, DLL4, OR6J1, CIMIP1, PTH1R, GBP3, ST6GALNAC1, CD300LF,
MYH8, ADGRG7, SLC2A9, LOC124900192, ADRB1, CES4A, SMIM33, C8orf90, CD8B2, C20orf204, LY6L, ACP4, TMEM225B, DNAAF6, H2BC3, MPIG6B, PAPOLB, GPR37L1, GATA4, NPIPB9, CBLN3, ANXA13, ANXA10, UGT2A3, CCDC17,
RS1, RAET1E, MEP1A, ZNF575, MYH13, LTA, WNT9B, GPR132, VCX3A, SBSN, CELA2A, CLDN22, EXOC3L4, CDK5R2, P2RY2, PFKFB1, FAM135B, ITGB3, CLRN2, FATE1, EBLN1, ANKRD53, CNTF, PLA2G12B, MRLN,
TMEM31, IGFBP7, KCNK4, CA5A, ERMN, SLC38A3, BCL2L15, KRT15, TOPAZ1, LCN1, KLHL41, CHRNA1, PTPN22, C8A, TEKT5, TAT, C2CD4B, CGB2, OCM, ALDH3B2, LY96, CLEC4D, CREG2, HKDC1, ITGB7,
HMGCS2, WFDC6, CAMK2A, TMIGD2, ANKRD33, ACKR1, C5orf46, ASCL5, LANCL3, MMP12, SSX3, SLCO1C1, GSDMA, TMPRSS15, GPD1, OR52N4, ITGAM, SNAI2, NPR3, CD34, PITX2, ISLR2, PASD1, LRRC24, ATP6V0D2,
CXorf58, CLEC1A, MYLK2, RAB6C, SERPINB5, SIGLEC11, SERPINB8, CASQ2, SCN3A, TCAP, MEPE, NDUFA6, PTPRM, UMAD1, SIAH1, POPDC3, SP140L, CPXM1, CDKL4, ASMT, ASIC4, FEM1C, STX19, C1orf202, CFAP68,
ANLN, SLC27A4, C19orf73, SLC39A14, FBXO15, DMBX1, MESP2, ZNF445, FBXL6, MID2, DNAH10, SFXN3, GPAT2, PDIA3, CTSL, PLXNB2, DUSP14, PACSIN1, DOC2A, OR2A12, KIAA1549, FSBP, DRAM2, ANKRD12, EEF1AKMT1,
ZFAND4, FGD6, YRDC, PGRMC1, FNDC3A, MPST, H4C5, GTF2F1, JMJD8, APC, H4C6, FIBP, BGN, DECR1, SPAG7, MPC2, ARHGAP5, TNFRSF8, IL17RD, JPH3, SGF29, ETFB, PNP, VMA21, ACKR4

Decreased expression (116):
FABP12 HLF DISP2 CFHR3 MEP1B PTPRC LCAT TNFRSF19 ALAS2 CLIP4 TMCC2 S1PR5 GIP TUBB8 AADACL3 TNFAIP3 KCNRG DENND6B REM2 CHRNB4 VAMP1 GPR22 FGF4 TNFSF13 NFAM1
NRSN1 TMEM40 CTXN2 NICN1 FNDC1 GGTA1 OTOP2 CFAP141 CCNI2 VXN LGALS14 IGSF10 MINDY4B ETV3L INSYN1 IL1A PNLIPRP1 FIBIN C2orf72 SNX31 CLRN1 TMPRSS7 KLF1 TDRD10 MACROD1
AKT2 TMPRSS9 PCYT1B CA4 NABP1 DISC1 RNASET2 IKZF3 MED25 ANKS3 SYN3 NSD2 TARDBP PLEKHM3 HSF1 CORT METTL24 SRP9 ZNF233 SPTBN5 SLC1A2 CEBPZ DYNC1I1 CBFA2T2 LAP3
PMM1 NDUFB1 MMP28 AURKC MPP3 KIFC2 BTN1A1 PTRH1 S100A10 LYRM4 HNRNPH3 SCCPDH CHRNA4 CCDC86 ACTMAP GNPTAB THOC6 DHX29 POLD1 IDH2 PRR11 ANXA5 MSANTD3 RCOR1 DHODH
IGF2BP3 UIMC1 LMO7 RTN4R IGLON5 MAGOHB CHMP3 HEBP1 CEP19 EXOG PEX14 CCDC169 METRN ARL6 CTNNB1 SOS2
